Gene set: Elimusertib hydrochloride_A498
Species: Homo sapiens
Database: Harmonizome dataset Tahoe Therapeutics Tahoe 100M Perturbation Atlas
Description: Elimusertib hydrochloride perturbation in A498 cell line (Tahoe Therapeutics)
Set type: drug perturbation
Association: gene-drug perturbation associations by differential expression of gene following drug perturbation
Measurement: gene expression by RNA-seq

Increased expression (100):
GPC6, KYNU, PBX1, TXNRD1, RNF213, EXT1, CRIM1, CA12, GLIS3, PLOD2, CP, ASPH, STAT1, MYH9, ZBTB20, FTH1, ZSWIM6, TNS3, SOD2, IMMP2L, ETV6, PALM2AKAP2, APOL1, FNDC3B, FAT1,
PDE4D, MX1, PALLD, SMAD3, TSHZ2, FN1, P3H2, ICAM1, NFIB, APP, OAS2, PARP14, AKR1B10, IFI44L, NAMPT, MBNL2, COL4A2, SLC4A4, MYOF, NFE2L1, ALDH1A1, SLC7A11, BICC1, ANXA4, RBPMS,
SPTAN1, CSF1, ZHX2, VPS13B, EXOC4, AFF1, SPIDR, VCAM1, EIF2AK2, FLNA, RIGI, ACLY, RPS4X, TLE4, HDAC9, IFIT1, CREB5, ADAR, MRTFA, PPP1R15A, TBL1XR1, GRIN2B, ATF3, TGFB2, PREX2,
PLIN2, HIVEP2, ARHGEF12, PTGR1, HKDC1, ABLIM1, HNRNPA1, GCLM, GBP1, OAS3, ENAH, SPTBN1, IFIT3, EPAS1, SEMA4A, WWOX, PLK2, RAD51B, SRGAP1, PHLDB2, SLFN5, PLCB1, SFTPA2, AOPEP, TRIM22

Decreased expression (100):
VIM, CD44, GAPDH, CXCL8, TMSB10, IGFBP3, NDRG1, RPS6, HSP90B1, FTL, PFN1, RTN4, SERPINE1, CADM1, HSPA5, MT2A, TPT1, MAP1B, UBA6, NAV2, PRRC2C, RPL35A, DCBLD2, GOLGA4, KCNMA1,
RPS8, HSPB1, EIF1, RABGEF1, PHLDA1, ITGA3, RALA, ZFP36L1, TFPI2, PTMA, HMGA1, HLA-B, NUFIP2, MYADM, RPLP2, MTDH, IQGAP1, ATP13A3, SEPTIN7, RAI14, ACBD3, RPLP1, ZCCHC7, SPAG9, RPL34,
RPL37A, GARS1, NOP58, RPL28, RAB1A, RPL31, MRPS6, RPS19, PDIA3, NAP1L1, GDF15, GNAS, RAB2A, RPL26, ABTB3, RPS24, SDCBP, POTEF, S100A10, KMT2E, RICTOR, UACA, POLR2A, UGCG, CD82,
RPS13, RAB7A, GFPT1, TUBA1B, HIP1, LMAN1, KPNB1, SRSF11, NUCKS1, S100A6, ANXA5, CTSD, ADM, CHCHD2, INSIG1, RPL23, SPARC, SLC4A7, PKM, RPL9, PTBP3, SIPA1L3, CBX3, RPS21, CAV1
